# Riluzole hydrochloride_HCT15

Organism: Homo sapiens
Source: Harmonizome dataset Tahoe Therapeutics Tahoe 100M Perturbation Atlas
Set type: drug perturbation
Association: gene-drug perturbation associations by differential expression of gene following drug perturbation
Measurement: gene expression by RNA-seq

Riluzole hydrochloride perturbation in HCT15 cell line (Tahoe Therapeutics)

Increased expression (100):
PTMA, NDRG1, MYH9, KRT18, FAT1, ENO1, KRT8, TMSB10, HSP90AA1, EEF2, RRM2, LOC112694756, SLC2A3, PLEC, VEGFA, RPL3, BNIP3L, SLC2A1, HNRNPA2B1, CTBP2, TPM3, DDIT4, MT2A, HNRNPA1, NONO,
TNIP1, TUBA1B, HSPA8, MACF1, FN1, PKM, SRRM2, DSPP, TOP2A, ESYT2, NCOR2, NUMA1, MKI67, LDHA, ADM, ANXA11, ITGA3, BHLHE40, FLNA, YBX1, SET, EEF1A1, MINK1, DIAPH3, PDK3,
GPRC5A, SMARCA4, KPNB1, SFTPA2, PGK1, ASPH, UBA2, AKAP12, MAP2K1, KMT2D, CD9, ANGPTL4, HNRNPR, NFE2L1, PFKFB4, PFKFB3, ITGB4, ITPR3, MED15, HIVEP2, TUBB, WWOX, SNX9, SMC1A, B2M,
H1-2, EEF1G, LMNA, PDE4D, CBX5, TAC4, ARGLU1, HNRNPU, PCNT, SEPTIN7, SNRNP70, SEMA4B, INTS1, MGAT5, H1-4, CAP1, HLA-B, PRKDC, CEP250, PFKP, SEPTIN9, NIBAN2, ANLN, PTTG1IP, ZNF395

Decreased expression (100):
GAPDH, TXNRD1, HSP90B1, VCL, NF1, HSPA5, P4HB, IMMP2L, LRBA, SQSTM1, RBM39, SMYD3, ARIH1, LOC102724023, TENM3, MBD5, GPHN, EZR, CANX, SEC31A, PATJ, APBB2, RAB7A, AHNAK, HDLBP,
MON2, JMJD1C, VMP1, ARF4, FAF1, EIF4G3, AKAP9, ANKHD1, DSCAM, ASH1L, BPTF, RBBP6, CDK13, RABGEF1, GOLGB1, UGDH, PAPOLA, ANKRD12, EIF1, ANKRD17, DLG1, ZNF638, HNRNPC, SBF2, TTC3,
IARS1, CD2AP, TMTC2, TCF12, SLC38A2, ACBD6, ATM, CSDE1, COPB1, PIAS1, SLC7A11, NQO1, NBEAL1, NOP58, BIRC6, CTNND1, MAP4, CSNK1A1, RERE, WDR26, EIF3A, CDC42BPA, RBM25, ARL6IP1, ZC3HAV1,
ZC3H12B, OGA, TNFRSF10B, LCORL, POLR2A, EXOC6B, VPS13B, GOLGA4, GFPT1, XRN1, N4BP2L2, ZSWIM6, STRN3, NEBL, FAAH2, ASNS, MED13L, TUT4, SRSF11, LSR, SMARCC1, KLF6, HM13, AK1, COPA
